APTO-253_SW 1271
Homo sapiens, Harmonizome dataset Tahoe Therapeutics Tahoe 100M Perturbation Atlas

APTO-253 perturbation in SW 1271 cell line (Tahoe Therapeutics)

Set type: drug perturbation
Association: gene-drug perturbation associations by differential expression of gene following drug perturbation
Measurement: gene expression by RNA-seq

Increased expression (100):
CD44 MACF1 DST MBNL1 MBNL2 DSCAM SLC38A2 HSP90AA1 FNDC3B CRIM1 SMAD3 NEDD4 PALM2AKAP2 SVIL TXNRD1 CWF19L2 ZNF292 MTHFD1L ERC2 BICD1 ROCK2 ATXN1 RASAL2 LRCH3 RICTOR
FAM3C RTN4 ASAP1 RAD50 TXNIP SEMA3C KIF5B ITCH PRR16 DDX5 SET ABL2 PHF3 JMJD1C FER EFNA5 SLC35F3 RDX RBMS1 PPIG NR4A3 SPTAN1 ARHGAP21 SLC2A13 RSF1
CD55 AKAP9 MAP3K5 EHBP1 AK1 YY1 DYNC2I1 GSK3B MYBL1 GLCCI1 MYOF KLF12 TOP2A DIP2B PPHLN1 BCAR3 IGF1R GPBP1 ELL2 PDIA4 SYNE2 THBS1 EPAS1 TTC3 TAB2
ANKRD28 UBR3 FLNB WWOX SCAF11 TMF1 PSMD1 EIF4G3 LPP BAZ2B CCDC93 MIB1 CTNNA1 LSM14A ASXL1 TNIP1 ZZZ3 USP8 CFH C1D RORA KIAA0232 RAPGEF2 LIPH CAMK2D

Decreased expression (100):
- VIM (vimentin)
- TPT1 (tumor protein, translationally-controlled 1)
- PTMA (prothymosin alpha)
- TMSB10 (thymosin beta 10)
- IGFBP3 (insulin like growth factor binding protein 3)
- RPLP1 (ribosomal protein lateral stalk subunit P1)
- ASH1L (ASH1 like histone lysine methyltransferase)
- HSP90B1 (heat shock protein 90 beta family member 1)
- HNRNPH1 (heterogeneous nuclear ribonucleoprotein H1)
- RPL31 (ribosomal protein L31)
- POLR2A (RNA polymerase II subunit A)
- TAF1D (TATA-box binding protein associated factor, RNA polymerase I subunit D)
- RPL37A (ribosomal protein L37a)
- GNAS (GNAS complex locus)
- RPL35A (ribosomal protein L35a)
- SIPA1L3 (signal induced proliferation associated 1 like 3)
- RPL23 (ribosomal protein L23)
- ANKRD11 (ankyrin repeat domain 11)
- IER3 (immediate early response 3)
- SERPINE1 (serpin family E member 1)
- AGAP1 (ArfGAP with GTPase domain, ankyrin repeat and PH domain 1)
- MT2A (metallothionein 2A)
- LDHA (lactate dehydrogenase A)
- TM4SF1 (transmembrane 4 L six family member 1)
- RPL37 (ribosomal protein L37)
- PABPC1 (poly(A) binding protein cytoplasmic 1)
- ZC3HAV1 (zinc finger CCCH-type containing, antiviral 1)
- CALM1 (calmodulin 1)
- HMGA1 (high mobility group AT-hook 1)
- RPS23 (ribosomal protein S23)
- RPS8 (ribosomal protein S8)
- OASL (2'-5'-oligoadenylate synthetase like)
- RPS6 (ribosomal protein S6)
- HSPA5 (heat shock protein family A (Hsp70) member 5)
- RPL19 (ribosomal protein L19)
- RAI14 (retinoic acid induced 14)
- CHSY1 (chondroitin sulfate synthase 1)
- ATP2B1 (ATPase plasma membrane Ca2+ transporting 1)
- ANGPTL4 (angiopoietin like 4)
- HLA-B (major histocompatibility complex, class I, B)
- IGF2BP3 (insulin like growth factor 2 mRNA binding protein 3)
- MCTP1 (multiple C2 and transmembrane domain containing 1)
- TAOK3 (TAO kinase 3)
- SPOCK1 (SPARC (osteonectin), cwcv and kazal like domains proteoglycan 1)
- SLC4A7 (solute carrier family 4 member 7)
- NT5E (5'-nucleotidase ecto)
- MCL1 (MCL1 apoptosis regulator, BCL2 family member)
- FTH1 (ferritin heavy chain 1)
- APLP2 (amyloid beta precursor like protein 2)
- DLG1 (discs large MAGUK scaffold protein 1)
- RPS17 (ribosomal protein S17)
- RAB1A (RAB1A, member RAS oncogene family)
- SETD5 (SET domain containing 5)
- CXCL8 (C-X-C motif chemokine ligand 8)
- EGR1 (early growth response 1)
- RPS25 (ribosomal protein S25)
- NIBAN2 (niban apoptosis regulator 2)
- PHLDB2 (pleckstrin homology like domain family B member 2)
- NUP58 (nucleoporin 58)
- RPS21 (ribosomal protein S21)
- RPL36 (ribosomal protein L36)
- ARIH1 (ariadne RBR E3 ubiquitin protein ligase 1)
- AOPEP (aminopeptidase O (putative))
- EIF2S2 (eukaryotic translation initiation factor 2 subunit beta)
- BIRC3 (baculoviral IAP repeat containing 3)
- S100A9 (S100 calcium binding protein A9)
- MAPKAP1 (MAPK associated protein 1)
- RPS3 (ribosomal protein S3)
- BTN3A3 (butyrophilin subfamily 3 member A3)
- UBE2E2 (ubiquitin conjugating enzyme E2 E2)
- RCOR1 (REST corepressor 1)
- H3-3B (H3.3 histone B)
- SCFD1 (sec1 family domain containing 1)
- RPS20 (ribosomal protein S20)
- HLA-A (major histocompatibility complex, class I, A)
- SRP54 (signal recognition particle 54)
- CUL3 (cullin 3)
- GDI2 (GDP dissociation inhibitor 2)
- ENO2 (enolase 2)
- ZBTB10 (zinc finger and BTB domain containing 10)
- TRAF3 (TNF receptor associated factor 3)
- CDH4 (cadherin 4)
- SRPK2 (SRSF protein kinase 2)
- ATF4 (activating transcription factor 4)
- RPL27A (ribosomal protein L27a)
- HNRNPC (heterogeneous nuclear ribonucleoprotein C)
- MYL12A (myosin light chain 12A)
- RAB7A (RAB7A, member RAS oncogene family)
- GBE1 (1,4-alpha-glucan branching enzyme 1)
- RPL38 (ribosomal protein L38)
- ERN1 (endoplasmic reticulum to nucleus signaling 1)
- PTK2 (protein tyrosine kinase 2)
- BTBD9 (BTB domain containing 9)
- RPL15 (ribosomal protein L15)
- SLC25A37 (solute carrier family 25 member 37)
- XPO1 (exportin 1)
- RPS15 (ribosomal protein S15)
- RPS13 (ribosomal protein S13)
- SAFB (scaffold attachment factor B)
- GFPT1 (glutamine--fructose-6-phosphate transaminase 1)
